Organism: Homo sapiens
Source: Harmonizome dataset Carcinogenome Chemical Perturbation Carcinogenicity Signatures
Set type: small molecule perturbation
Association: gene-small molecule perturbation associations by differential expression of gene following small molecule perturbation
Measurement: gene expression by L1000 assay

Increased expression (68):
CNPY3, HMOX1, LCN2, CHMP6, LRP10, TXNRD1, NUDT9, GPER1, HLA-DRA, CLPX, TIMP2, PNKP, ALAS1, RPP38, H2BC12, CTSL, MAP7, MVP, ABHD4, INPP1, SQSTM1, INPP4B, CBR1, FOSL1, ABCC5,
MAMLD1, C2CD2, SRC, BZW2, E2F2, CYCS, CHN1, CDPF1, DIPK1A, CDC45, SSBP2, SMARCD2, GLRX, SNAP25, RALB, TBP, ADAT1, BLVRA, SKIC2, ST6GALNAC4, ECD, ADO, STK10, SLC35F2, RRP12,
DUSP3, ELL2, UGDH, PRKCD, SMCP, KEAP1, RBKS, CDKN2A, SQOR, BLCAP, IGF2R, NR1H2, ABCB6, EGR1, DNTTIP2, BUD23, POLD4, SLC44A4

Decreased expression (54):
IARS2 LDHD UBE2C C5 PECR HERPUD1 AURKB CDKN1B NT5DC2 HSPB1 ISOC1 FDFT1 TRIB3 CCNB2 SLC7A5 TOPBP1 CRELD2 CCNB1 EDN1 KDM3A LSM6 HMGCR CDK1 TMEM97 CNDP2
TOP2A CCP110 PSRC1 PLK1 MAP4K4 NRIP1 RPS4Y1 FHL2 PYCR1 DECR1 DDIT4 HMGCS1 SOAT2 ADI1 NGRN BUB1B RALA STMN1 KIF14 LBR MYBL2 KIF11 USP6NL HSPA1A YEATS4
ANKRD46 DSCC1 HMGA2 SUPV3L1

Gene list: CRCGN013_HEPG2_24H:A08
n-(9-oxo-9h-fluoren-2-yl)acetamide 10.12 um perturbation at 24 h in HEPG2 (Carcinogenome)
